Set: BRD-K91654532
Species: Homo sapiens
Database: Harmonizome dataset LINCS L1000 CMAP Chemical Perturbation Consensus Signatures
Set type: small molecule perturbation
Association: gene-small molecule associations by differential expression of gene following small molecule perturbation
Measurement: gene expression by L1000 assay

Increased expression (156):
NDUFA8, FLRT2, PBK, PARPBP, SEM1, CCDC69, MRPS31, GLT8D2, AP3S1, SPC25, CDO1, EPYC, KCNIP2, OASL, ACOT8, NAT1, KANK3, BEST1, CAMLG, HP, FKBP1B, YPEL1, PTGDS, AOC1, VAMP5,
HSDL2, HSD11B1, RDH14, SPON1, FKBP3, MRPL22, TMEM106C, FAT4, RARRES2, CPN2, ADIRF, ASTE1, BATF3, GPR153, BORA, HTR2B, RCN2, NDUFA9, NAALAD2, CCT7, FKTN, MFAP4, FBLN5, IBA57, SST,
ATP10B, OTULINL, GET3, IFI27, CUL2, TRIM37, PSMA6, PDPN, CDX2, COX5B, TMUB2, DSC2, CENPO, TP53TG5, MMD, IP6K2, LRRC20, ELOC, EML1, KPNA2, PCK1, RWDD1, PITX3, ATP5MC1, DNA2,
SH3PXD2A, PLPPR4, ATOX1, NNAT, LY6G6D, TUBA1C, SPATS2, GP9, FKBP14, CEP162, IGF1, ZDHHC3, SREK1IP1, E2F8, MOB1A, TTR, CINP, KCNQ2, OXT, PLA2G2A, RPL15, PROS1, ARHGAP28, SDF2, GPX3,
HMMR, APOC3, APOA1, MPPE1, TMEM14A, SLC19A3, NUP37, ASNSD1, TSLIG2, STMN2, ADH1B, EPHA4, EPHA3, LSM1, CCDC88C, RGS14, CPB2, BTNL3, SH3GL3, TMEM9B, HIGD1A, MYT1L, TSNAX, CALY, NSL1,
GSDMD, RB1, CKAP2, PAX3, PPP1R16B, PCMT1, FARS2, RBFOX1, NDC80, TONSL, NCAPG, UBE2N, CLIC5, ABCA6, GPC4, VBP1, GBX2, ANO3, MFF, OIP5, C21orf91, CORT, CDC25C, SGCB, RMDN1,
MMP10, SUCLG1, PLEKHF2, GID8, TM2D3, UROS

Decreased expression (132):
PYCR1, DNMT1, PICALM, FOSL1, TPTE, RBM47, VEGFA, NBPF10, PTPRF, PHKA1, ARHGEF2, PXN, S100A11, HOMER3, GRAMD1B, STX4, ENAH, MSN, RIC3, LIMCH1, DAP, SLC20A2, RAB25, FARP1, LDOC1,
ANXA1, ARMCX2, ZNF280A, PHLDA1, C2CD3, DUSP5, FAT1, SPG7, TCF7L1, PCDHB1, CFAP44, AQP3, SERP1, NEAT1, S100A6, GALNT7, KIAA0753, PPP1R9A, EPHA2, NOTCH2NLA, RAB36, FUT9, EXT1, KRT18, PUM3,
FXYD5, MED15, ACTR3B, PDE1C, CD44, PCNX2, SORCS3, HMGA1, DOCK10, LARP6, LAD1, FKBP4, GABBR1, HIPK2, PKD1P1, ACADVL, AHNAK, SH3BGRL, ZNF74, DENND4B, NCOR1, ADAT1, ZNF208, SEPTIN9, HDGF,
TCP10L3, PROM1, MAGEC1, IL4R, IER5, SHMT2, KMO, ABCC10, WDR74, JUND, QSOX1, ARNT2, SDCBP, NEU3, JARID2, SEC63, DLG5, NELFA, GOLGA6A, SEC23B, LINC01278, CAPG, POLR3E, DENND4A, SOAT1,
ZNF239, MORC4, PLOD1, GSPT1, FABP7, TRIM44, ADM, RTN4, NETO2, ARHGAP29, ADAM9, EFHD2, SMAGP, LALBA, CYP26A1, MAP1B, U2SURP, BRD4, OPN3, MGST2, PLAA, ZNF281, DSP, TJAP1, HIF1A,
CA9, AP1M2, ASTN1, KCNJ6, CAPN6, PLCH1, WNT5B
